Organism: Homo sapiens
Source: BioGRID ORCS
Library: Avana (CRISPRn, knockout, Cas9)
Format: Pool, negative selection
Genes scored: 17670
Analysis: CERES
Hit criterion: Score.2 (FDR) < 0.05
Study: Meyers RM (2017), PMID 29083409

Hits (1461):
RAN PSMB3 RPL37 PSMD14 COPB1 TBC1D3C RPL23 SNRNP200 POLR2L RNPC3 PSMD7 RRM2 CDC123 PSMA3 FARSB SS18L2 PSMB6 NIP7 HAUS1 YRDC VPS25 SARS1 CDCA8 BUB3 POLR2I
ANKLE2 TXNL4A RPL12 CDK1 KPNB1 SNRPD1 SRSF2 CCT4 DDB1 LRR1 WEE1 RPS20 RPL10A DPAGT1 ETF1 FAU PSMA1 SFPQ KIF11 THAP1 CCT3 RRM1 SNRPF POLR1C RPS11
CHAF1B SBDS CDC20 RPL4 MASTL SF3A1 ESPL1 DONSON SUPT6H RPS29 UTP4 RNGTT PAFAH1B1 BUD31 WDR43 TOP2A MED30 RPL9 POLR3A RPL11 POLR2J PCNA RPS3 NCAPG PLK1
CDC5L NUP43 XRCC6 DHX8 PRPF19 ATP6V1B2 RPL24 SPC24 SNRPB AIRIM SNAPC1 RPL19 SNRNP25 SMU1 PSMB4 SEPHS2 POLE2 CDC45 NELFB RPS13 GEMIN5 EEF2 WDR82 EIF2S1 CENPW
POLR3K RACK1 PSMD3 SRBD1 DBR1 NCBP2 H3C15 MYC POLR2B PPP1R2 POP5 RPA2 SOD1 EIF3G NEDD1 CDC27 LSM2 GTF3A HSPE1 COPS6 RUVBL1 SRSF3 EXOSC8 PSMA6 TBC1D3H
MMS22L SRSF7 SF3B4 TMED7 DTYMK ATP6V0C NACA HNRNPK TRMT112 ACTL6A PFDN2 SDE2 POLR2D DYNLRB1 TPR CDK7 RMP64 CDC16 DCTN5 SF3B5 RPL27 PRELID1 ECT2 GINS2 SF3B3
HNRNPH1 EIF3A NOL10 CPSF4 ZMAT2 CHEK1 RPS8 CLNS1A ORC6 PMPCB SLC39A7 NDC80 SNRPE CHMP5 AARS1 THOC1 MARS1 ATP6V0B CRKL TIMELESS COPB2 RPS19 PSMA5 PSMB5 ATP6V1A
LUC7L3 RPS15A MED11 PRPF31 WDR74 RUVBL2 NIFK POLR2C HSPA5 DHX37 MAK16 RPS6 RPS9 SUPT5H RBM39 RPP40 CDT1 MAT2A SNRPA1 RPP21 DDX49 PDCD2 TIMM10 TCP1 THOC7
ZNF830 EIF3CL DAD1 UBL5 UFD1 PPWD1 RBM25 CDC23 RSL24D1 CIAO2B PSMD6 CDCA5 TUBB INTS3 UBE2M RPLP0 RFC3 HEATR1 SF1 PDCD11 SF3B1 MDN1 RPL14 ZNHIT2 MTBP
BRF2 ATP6V1F LONP1 DDX56 KIF23 EIF5 VCP MIS18A PRPF8 WBP11 CHMP6 FMC1-LUC7L2 NUDT21 SNAPC2 NELFA ZPR1 SPCS3 UTP15 AFG2B RPL35 RBM22 SNRNP27 NFS1 RRS1 TXN
SSRP1 RPS16 WDR75 SNRPD2 ALG2 SNAPC5 PRIM1 RPS3A XPO1 DDX23 INTS11 POLR2A FOXD4 NOP56 PCBP2 NOP9 NCBP1 SYS1 CLTC POLR1F ANAPC4 DNAJC17 MCM4 NUP133 CIAO3
MED26 CHERP PSMC3 USP5 RPS24 MIS18BP1 SF3A2 KANSL3 NOP58 CHMP4B NUS1 PSMG4 TUBGCP2 PRPF38B PABPN1 POLR3H KARS1 ANAPC11 EXOSC6 RPL18 GPN1 C19orf53 RPS28 CHMP2A FBXO5
POLE RPL27A DHDDS RACGAP1 TBCB PUF60 SENP6 IMP3 TRRAP CTCF ALDOA SF3A3 ECD HINFP RBM8A PSMG3 LTO1 HNRNPC EBNA1BP2 EIF4A1 RBBP6 COPG1 RPL5 CCNH XAB2
POLR2E SF3B2 SAP30BP CDC7 DHX33 BIRC5 YARS1 UBE2N COPS5 RAE1 KIF18A TARS1 FBL SRSF11 RPL3 ELOB MED8 SNAPC3 TRAPPC4 HAUS5 CACTIN MRTO4 EXOSC2 SCFD1 U2AF2
CENPK ATP6V1G1 INTS9 RPL32 PCF11 GPN2 RPS12 POLR1A JAZF1 NOP16 ARIH1 PAK1IP1 CYCS CNOT3 RPL31 NARS1 PSMC6 SLU7 SRP14 RPL17 NOL7 NOC3L SMG1 GBF1 PSMC5
BUB1B PSMD4 PHF5A SBNO1 RPL8 RABGGTB SPC25 CCNA2 HNRNPU PFDN6 NUP93 SAP18 TAF6 MARS2 GTF2A2 H2BC11 RPAP1 SSU72 KANSL2 RPL23A YARS2 BOP1 U2SURP MED17 TONSL
COPS8 LYRM4 ACTR2 CPSF1 CCDC59 RPLP2 CCDC86 MAD2L2 CIAPIN1 TPX2 QARS1 RPL7A YJU2 TINF2 GRPEL1 PELP1 ATP1A1 TICRR RGPD6 PCBP1 POLR2K RPL36 DMAP1 NLE1 DTL
SNW1 ACTR1A CDC6 CENPN CFAP298 OSGEP POLD3 DUT EXOSC4 TUT1 SART1 BYSL RPAIN NOC4L EIF3E HSPA9 RPP30 DDX55 PPP1R12A ARCN1 NSF BRF1 RIOK2 MED6 RPL7
PRPF3 DDX24 SAE1 PMF1 CIAO1 MCM2 IARS2 RRP12 RAD9A TBCC PPA1 URB1 RPS27A RPS14 EIF2B3 CENATAC PSMA7 EIF3B DCLRE1B SEC61A1 RABGGTA CMPK1 PSMD13 UBC CHORDC1
SPOUT1 EIF3D ROMO1 SOX10 NCAPD3 MRPS21 COPA ZBTB11 NEDD8 WDR1 RNMT ELP5 TUBGCP4 OR4F4 TOMM22 PAM16 RNF168 ANKRD20A2P TBCA CCND1 SYF2 RPS23 RPL38 GPN3 UTP20
TRAPPC1 TSR1 LSG1 PRPF38A NUP153 POLR1H BORA CCT2 ABCF1 NUP85 DNAJC9 ARMC7 SEC13 RHOQ SMC2 NAA15 EIF6 FERMT2 BARD1 SDHD CSNK2B EIF2B2 MRPL53 AKIRIN2 HNRNPM
WDR5 TRAPPC8 SRFBP1 TARDBP USP36 RFC2 WDR18 PRC1 PPP2R1A ERH RPL37A AFG2A RBM17 EMC3 NOP2 RPLP1 OIP5 TRNT1 PDRG1 ELP1 RSL1D1 RPL15 GTF2B AQR WNK1
EIF1AD TTC27 EP400 CDK11A UBTF NRDE2 DDX41 NAA50 DCTN6 PTPA COX7C SMN2 HDAC3 GPS1 SLC7A6OS VPS13D EEF1A1 NCAPG2 ICE1 NOP14 WDR77 IMP4 SETD1A ZNG1B CKAP5
GUK1 MPHOSPH10 UBE2D3 SUPV3L1 CPSF2 LSM7 UBA3 MTOR INTS5 HYOU1 ARL2 EIF3M CNIH4 GAPDH NDUFAB1 ALG14 YEATS4 ATP2A2 DPH3 PAXBP1 XPO5 PPP4C WARS1 SART3 AURKA
EXOSC1 NOB1 PSMA2 SEH1L RAD21 BANF1 MTREX EPRS1 MFAP1 YKT6 EIF4A3 CRNKL1 UQCRH PPIL4 VMA22 RPAP2 FAM86B1 SPCS2 RBM28 PSTK SMC4 SMC3 RPL18A DDX47 TUBGCP5
HYPK SON RCC1 RPS25 HIRA LSM8 RAD51 KIN RPL6 UBA2 INTS12 WDR54 ACTR6 AURKB LAMTOR4 NXF1 TAF1C VMA12 BUB1 NUP88 SNU13 IK BMS1 TTC1 HARS1
PPP1R10 RBM48 MCM7 BRAF PRPF40A GCN1 PSMA4 NUP205 CHAF1A NSMCE3 GLE1 NUP160 PHAX DDX27 ZNHIT3 MCM3 CSTF3 FXN KRR1 CDK9 PPP1R8 CPSF6 CARS1 CENPA NPAT
YPEL5 PPA2 SNRPG TRAPPC3 PSMD2 RRP15 KTI12 SNIP1 PSMG1 MRPL27 VHL DHPS CEBPZ RPN2 GARS1 ISY1 FEN1 DUSP4 CSTF1 EIF2B4 DDX10 NUDC RPL13 STIL TUBGCP3
ST20-MTHFS SNRPC URGCP ABHD11 TMSB10 MCM5 WDHD1 ZNF207 GSPT1 ILF3 CDC37 EFTUD2 INTS7 RBM14 C3orf38 MDM2 KRABD5 PABPC1 PRKRIP1 EIF3I NOP10 RBBP8 RAD51D COG3 RNF8
TSFM HSPD1 EWSR1 PSMD11 PSMD1 CHCHD1 PSMC2 TUBA1C PDAP1 DDN EXOSC10 GEMIN6 KCMF1 ANAPC5 POTEG RPS2 GSTT2B PRMT5 H2AC12 RUMY2 ACTR8 TERF2 RPE DARS1 TOMM40
NOTCH2NLA KRI1 SHQ1 SRP19 IARS1 RNF20 TAF7 TAF5 POLR3E CWC22 ELOA3BP TMEM258 TEX10 PI4KA CRCP TLN1 SASS6 CHD4 DNAJA1 DCTN2 ESF1 SNRPD3 RPP14 NOL9 INTS1
NUP107 ISCU DPY19L2 TRIAP1 RPL26 SRP72 NMD3 EMC7 E2F6 PPP2CA COX17 MAIP1 SNRNP70 RPS15 TNPO3 CPSF3 ATP23 FRG2 ELP6 XRN2 NELFE WDR7 H2BC6 RPN1 FAM25G
STRN H2AX NUF2 PALB2 PWP2 EIF3H PLK4 DYNC1H1 NFYC PMPCA NUCLEOLIN RPS17 GINS3 MZT1 RPS7 H3C13 CDC42 NHLRC2 ARGLU1 RBBP4 H2BC4 RBM19 TIMM23 GTF3C1 GINS1
USP7 TTI2 NUP155 MVK METTL16 ATP6V1E1 YY1 PNPT1 DYNC1I2 SUPT16H C2orf69 PSMB1 EIF4B NCAPD2 RPL36AL POLR3D H2AC20 INTS6 ZFP69B TAF8 POLR3B BRD4 UBR4 ILF2 AAMP
ANAPC2 PRPF4 ZNG1E OTOP1 PSMB2 WDR46 PPARGC1B POGZ DHX15 RPA1 MOCS3 NVL PTPN23 FCF1 ASF1B ATF4 RNF4 RSRC2 TPI1 TFAM PAF1 GTF2F2 MRPL33 SEM1 TIMM29
CDC73 TFIP11 GJA3 UPF2 PPP1R11 RIOK1 PTCD3 ORC1 PGD EIF1 XRCC3 CUL1 PDCL TSPAN31 LETM1 SNRNP35 HNRNPA0 BRCA1 DCTN3 POLR2H RBAK-RBAKDN DDX18 MMS19 PKMYT1 PLA2G10
ACTB PSMD12 GTPBP4 HAUS6 LINC03124 AHCY PLRG1 CENPE SIGMAR1 POLR1E ATP5MF RTF1 DDX42 NUMA1 BUD23 PSME1 NDUFB6 CEP131 SNRNP40 FNTB EEF1B2 WDR12 UTP3 SMARCB1 NAPA
WDR55 PWP1 PSMC1 USPL1 EIF3F ATP5F1B DDX54 HMGCR TANGO6 CCNL1 NCKAP1 OR11H1 RPF1 PPAN TRAIP TAMM41 PPP6C PELO SMNDC1 TIPRL ELAC2 EPN3 PRPF6 CUL2 MRPS23
RPSA GFER CLSPN WDR3 RCC1L RAD54L SMG5 PKM NOM1 METTL1 SGO1 WBP1 PNN CCNB1 IPO9 PFDN1 MST1 AK6 PYM1 HJURP AFG3L2 LENG8 HOXD13 TBC1D3B ALG11
NDUFA5 ATP5F1D UBQLN4 INCENP NAT10 MVD HAPSTR1 MED9 PHB1 CEP192 CWF19L2 POLR2G SDHAF2 AP2S1 YJU2B MAPK1 NRBP1 SSBP3 IFITM3 VIRMA SURF6 CLP1 VPS41 CAPZB GPX4
THOC3 RRN3 SRP54 RAC1 PPIL1 OSTC PPP1R7 COPZ1 SOCS3 INTS4 MED29 TBL3 PDCD5 NAF1 MED31 EEF2KMT SRCAP XRCC5 BUD13 WDR25 TRMT61B TOMM20 CS TLCD1 DENR
OR4F21 MRPS5 SARNP CCDC174 SNRNP48 GOSR2 CNOT9 RNF14 DNAAF10 RAC3 NFYB CTU2 UBXN4 CENPT CEP43 HMGN2 MRPL43 DDX21 BRIX1 COMMD8 COPS3 TSG101 DNM2 DDX11 MRPL16
PSMB7 TERF1 YBX1 REST CMTR1 PRKRA MCEE GINS4 MRPL34 SRRM1 SRRT KRTAP5-7 H2BC13 NBPF3 BRCA2 CDK6 CTDP1 ATRIP VPS51 NOL6 CDK4 HCFC1R1 DR1 SCNM1 MYBBP1A
SRRM2 HOXC10 H2BC21 BDP1 TIMCC NHP2 SAP130 HGS RPIA RPL41 EEF1AKMT3 U2AF1 KLC2 TMX2 ZC3H8 NUP54 UPF1 FIP1L1 RPA3 DNAJA3 EXOSC3 DIS3 DYNLL1 FAM32A PHB2
NUP98 GRWD1 YPEL1 HUS1 STRAP USP8 PDCD7 SLC3A2 URI1 MRPL35 MRPL49 TSPYL5 GOLGA6A RNPS1 H2AZ1 POLR2F HAUS4 PFDN4 SEC61G UTP23 SMARCE1 POLR1B IPO7 GMPPB MED28
METTL23 RPS18 MCM6 NPLOC4 CDK2 HAUS8 C8orf33 NOL12 AQP7 ATL2 ELP3 METTL17 NDC1 ACIN1 MKRN1 PTTG1 COPS4 CSE1L TPH2 PDCD6 CCDC137 VARS1 RRP7A NOL8 TFDP1
EMC4 SPDYE1 ARF4 RBM38 BDH2 ZNF492 UTP11 GTF2E1 PGBD2 GMPS ABT1 NUTF2 SUGP1 INS ATR GTF2A1 NAE1 LSM3 RBBP5 SLBP SNAPC4 JUND PSMD9 AHCTF1 MRPS24
PGPEP1 DDX1 RNF181 ELL HNRNPR SRSF1 SFSWAP MRPL10 ANLN TCOF1 MRPL57 SEC63 EEF1G BAP1 SUGT1 BCCIP CASTOR3P APC IPPK H2AC4 MRPL19 CTPS1 BCDIN3D FTSJ3 C2orf68
SEC16A ZNF638 TPP2 NUP62 IFT70A GNL2 TICAM2 ATP6V1H CCNK MED22 SDF2L1 ZNHIT6 DHX36 NPIPA1 GOLGA8K GGTLC2 ATP1B3 ITGAV SMG6 GTF2E2 THOC5 NAA25 CNOT2 COPE EIF3L
POP1 DDX20 CEP68 SDHC STX5 EARS2 METTL3 STX18 LOC7795 NUDT4 GAR1 IPO11 THAP11 DRG1 DBI RANGAP1 DNAJB1 ZC3H18 MAU2 KIF14 BRK1 TMED2 MTRNR2L8 DNM1 CDAN1
UTP18 EIF4G2 729574 POLD1 CENPC DIPK1A ZMAT5 NRF1 CAP1 MCM3AP GOLGA6L1 TEPSIN SPDYE2 GATAD2A DHX16 MARCHF9 RNF40 SRPRB LRWD1 HMGCS1 SREK1 MIB1 PHF12 NDUFAF8 ASNS
RPL34 SACM1L PSMG2 KDM2A MED4 SYMPK CYC1 VDAC1 PNKD MTPAP ENO1 BBLN LCMT1 HAUS3 KIAA1328 POLA2 CTR9 FNTA PC RBX1 MNAT1 ANAPC1 TSEN54 DDX51 SRI
HNRNPA2B1 AP2M1 ZNG1C POLQ DGCR6L CAST CLTB TADA2A ZNF24 UBAP1 PRMT1 MRGBP RAD17 SPDL1 TXNRD1 DHX9 EIF2S2 GLRX3 TUBB8 UNC119 WBP1L RBMXL1 KAT8 MED7 H2BC14
SNAP29 TMA16 TMEM127 TFRC TFAP2C PES1 ANKS6 ZCRB1 FAM219A INHBE EIF2B1 CTNNBL1 EXOSC7 SOX9 ZNF687 AGAP6 PGAM1 SERINC4 OR5K2 ANAPC13 FANCM ZNF407 SLC25A3 NUFIP1 GNL3
ZNF692 MEPCE PRRC2A BRMS1 UPK3BL1 ELMOD3 PRODH COX5A ARGFX IPO13 SEC62 TIMM22 SEPSECS UBE2L3 ERVW-1 ZRANB2 ADSL SCAP ESS2 RAD51C PI4K2A TPT1 SGPP1 UBR5 MLST8
UBAP2L NAT8 RBM42 NDUFS1 POLG2 ATP5F1E URM1 COG1 MED18 MGAT2 ILK CENPX HERPUD2 CSH2 PDCD6IP VPS18 RPAP3 POLH SETX LCE1C DNAJC8 DIMT1 NUP214 RFT1 MSTO1
EIF5A CINP OST4 BCLAF1 ASF1A EEF1E1 HMCES SMIM7 NDUFS5 BCS1L NFATC2IP UBA5 LIMS1 GGT1 ISYNA1 OLFML3 ASB6 MRPS11 LRRC37A3 CREB3 CHCHD4 STAT5A SRF TMED8 PUM2
REEP1 PPIL2 TLK2 RPE65 FKBP3 MRPS14 EXOSC9 PFDN5 EGR4 SFR1 C22orf23 NDUFB4 DPM2 YAE1 XYLT2 ALG1L1P USP17L5 TOP1 NIPSNAP1 TRNP1 KLHL11 ZNF559 AHCYL1 PEF1 STON1-GTF2A1L
ABCE1 MED1 RHPN1 MOGS FARSA SETDB1 RFK NDUFAF3 PAQR4 PFN1 NSMCE1

Screen: Cell-essential genes in Hs 695T
To identify gene hits at an FDR < 0.05, ORCS estimated FDRs for the CERES Avana dataset using customized gold-standard positive and negative sets of genes. The custom positive set included genes essential in at least 90% of cell lines in both the CERES Avana dataset (PMID:29083409) and the 10 lines included in Bertomeu et al. (PMID:29038160). The custom negative set included genes essential in zero cell lines from one of the two datasets and in <=10% of the other dataset.
Cells: Hs 695T (Melanoma Cell Line)
Setup: Timecourse, 21 Days
Phenotype: cell proliferation
